Set: BRD-K53737926_-666_MCF7_24.0_h_10.0_um
Species: Homo sapiens
Database: Harmonizome dataset LINCS L1000 CMAP Signatures of Differentially Expressed Genes for Small Molecules
Set type: small molecule perturbation
Association: gene-small molecule associations by differential expression of gene following small molecule perturbation
Measurement: gene expression by L1000 assay

Increased expression (34):
ACSL3, ALDOC, CD9, CHGB, DDIT4, DHCR24, DUSP4, FADS1, FDPS, FOSL1, GBP1, GBP2, GCH1, GSDME, HMGCS1, IDI1, INSIG1, L1CAM, LDLR, MSMO1, PDLIM1, PF4, PLXNB2, PPBP, RND3,
S100A2, SCD, SLC2A6, SMAD3, SQLE, SST, TNS3, VEGFA, ZFP36L1

Decreased expression (15):
CA12, HEY1, ANK3, WFDC2, TFF3, FOXG1, SLPI, CHMP4A, CEACAM6, ADH1B, ELF5, LPL, POSTN, ABCA8, SELENBP1
